# Cinchonine

Organism: Homo sapiens
Source: Enrichr library LINCS L1000 Chem Pert Consensus Sigs
Set type: genes differentially expressed after treatment with a drug or compound
Resource: https://maayanlab.cloud/sigcom-lincs/#/Download

Up-regulated or higher (248):
PHKB, PCDH9, SIRT3, GABPA, IRX5, CNOT2, KIF20A, EDEM3, MRTFB, ESRP1, HMGCS2, KDM5D, KDM3A, SCO2, TNFSF10, MT1M, RAP1B, PFKP, GCLM, UAP1, DHTKD1, RAB21, CDK2AP1, CEP57, CPT1A,
HMOX1, ADM, UBA6, ARHGAP5, CXCL6, ATP6V1C1, KBTBD11, EXOC5, CEACAM7, SLC6A8, TRIB2, CXCL8, TSPAN13, PLAC8, CEP55, HIPK3, COG7, HBB, PLIN2, PFKFB3, RIOK3, SPP1, COL9A3, COL5A1, GRB7,
SLC4A4, HSPA2, CDH2, MAP3K1, SMC2, CHP1, JMJD6, PGAP3, GGH, SPAG6, PIGR, CIAPIN1, PLCE1, TESK1, RBBP8, FOSL2, SPRR3, CLEC2B, ZDHHC6, MED21, SSX2IP, RGCC, RRN3, KLHL9, ALDH3A1,
CLCA4, HSD11B2, RFC2, ENPEP, SIK1, SLC16A1, COL11A1, SERPINB3, RRAGA, CIB1, OPHN1, UCHL1, PEX11B, HMGN3, NDC1, CA2, PKP2, TTC13, NRGN, SATB2, TUBB6, IMPA2, ASF1A, CRABP2, GPA33,
AQP3, CS, CFLAR, RUNX3, FOSB, VCAM1, AKR1C3, CXCL5, SMAGP, MCM5, DERA, GCLC, LMNB1, RGS1, LANCL1, SERPINE1, PLCB4, NEK2, GUCY1B1, SLCO1B3, REL, PTBP3, MED24, HSPD1, GINS1,
MTERF3, SCD5, HSPA1A, TARBP1, SREK1, DLD, SS18, ADAM10, SLC2A1, SCAMP1, CES3, CLCA1, LGALS2, OIP5, ARL6IP1, PITX1, TXNDC9, EGLN3, PTPRD, RAD51AP1, AKR1B10, CHPT1, CD93, NQO1, KLF4,
SERPINB4, CHEK2, S100A2, SUPV3L1, NR4A2, LAMA4, AGPAT5, KRT6A, B4GALT1, SCYL2, CCNB1, B4GALT6, FGFR3, TGFBI, FLI1, PCK1, NLRP2, ADORA2B, LBH, PMEPA1, TASP1, MAP7, MLLT11, MARCKS, MUC4,
MPC1, ANXA10, TNFAIP6, PPARG, PRUNE2, MUC16, FCGBP, MICALL1, SPON2, ADGRG6, ABCC4, RIDA, CKAP2, GPX2, STC1, DUSP1, CASP2, CLDN5, LRRC40, KLRF1, RPS4Y1, TCTN2, TBC1D31, MRPS2, UQCRC2,
SRBD1, FOCAD, KRT13, RCAN1, ACO2, GPATCH8, HSD17B4, NUP107, SAXO6, GSDMB, PBLD, EYA2, YWHAH, CD74, EHBP1, CCL2, SLC17A3, AP5M1, HIBCH, TNFAIP8, WT1, CTBP2, HSPE1, COG5, CAAP1,
LMO2, RBM3, CSTA, CYFIP1, AUTS2, CCNA1, WWOX, STEAP1, LACTB2, PGAM1, TTC28, MTREX, NUSAP1, TSPYL5, POT1, CHORDC1, PSCA, NDN, JUP, MXRA7, CASP1, YBX3, PCLO

Down-regulated or lower (245):
ABCA5, ABCA8, ACD, ACTA2, ADAM9, ADAMTS1, ADGRE5, ADGRG2, ADH1B, ADO, AGT, AICDA, AKAP1, AKAP8, ALAS1, ALOX15B, AMIGO2, ANK2, ANKRD10, ANO10, ANOS1, AOX1, APOD, AREG, ARHGAP29,
ASS1, ATP1A2, AZGP1, BACE1, BAMBI, BEX1, BST2, C1QA, C1QB, C2CD2, CAPN3, CD52, CDSN, CDV3, CHGB, CHI3L1, CHN2, CHST2, CILP, CLIC3, CLU, COMP, CPE, CST3, CTNNAL1,
CXCL13, CXCL2, CXCL9, CYB5R2, CYP1B1, CYP27B1, DAP, DCLK1, DEGS1, DEPP1, DHRS2, DIXDC1, DKK1, DNAJC6, DPP4, DRAM1, ECM2, EEF1D, ELF5, ENPP1, EPB41L4B, ERP29, F5, FADS1, FBP1,
FEZ1, FGFR4, FGG, FGL2, FLRT3, FOXO1, FRZB, FST, FXR1, GALNT2, GANAB, GBP2, GNAI1, GPC3, GPX3, GRAMD2B, GRB14, GSDME, GSTT1, GTF3A, GYG1, HAL, HOPX, HOXB2, HOXB6,
HSD11B1, HYOU1, IFITM1, IFITM3, INHBA, INHBB, IRS2, ISG15, KCND3, KCTD12, KRT7, LAMA2, LAMA3, LAP3, LCP1, LDB3, LDOC1, LGALS3, LGALS3BP, LGR4, LHFPL6, LIPG, LPIN1, LRRN3, LSM1,
LSS, LY75, MAGEA3, MAGED2, MDFIC, MDK, MET, MFAP2, MFAP5, MFNG, MGST3, MOSPD1, MRPS16, MS4A4A, MSMO1, MT2A, MYO7A, NAV2, NAXD, NDUFB1, NEFH, NELL2, NLGN4X, NR3C1, NT5E,
NTM, NTS, NUAK1, ORM1, PAK1, PALLD, PDGFA, PDGFC, PDGFRL, PEG10, PERP, PHLDA2, PIEZO2, PKD2, PLA1A, PLAAT3, PLBD1, PLD3, PLS3, PNMA8A, PPA1, PRSS21, PSTPIP2, PTGIS, PTK2,
PTN, PVALB, QDPR, QSOX1, RAB11FIP1, RABAC1, RABGGTB, RBP1, RBP4, RBPJ, RFTN1, RGS10, RIN2, RIOX2, RNH1, ROBO1, RRAGD, RRS1, SAMD4A, SCGB1D2, SCGB2A2, SDC1, SDC4, SERPINA1, SERPINA5,
SERPINI1, SESN1, SIDT2, SLC30A1, SLC43A3, SLC44A1, SLPI, SMS, SMYD3, SNED1, SNX7, SORL1, SOX9, ST3GAL5, SULT1C2, TCEAL2, TCTA, TESC, TFF3, TFPI2, TFRC, TIAM1, TIMM22, TIMM9, TIMP1,
TJP2, TM4SF4, TM7SF2, TMPRSS3, TMT1A, TNFRSF12A, TOX3, TPBG, TPPP3, TSPAN5, UGGT2, USP13, VAMP5, VNN1, WLS, ZBED2, ZIC1, ZNF586, ZNF593, ZNF83
